Grazoprevir
Homo sapiens, Enrichr library LINCS L1000 Chem Pert Consensus Sigs

Set type: genes differentially expressed after treatment with a drug or compound
Resource: https://maayanlab.cloud/sigcom-lincs/#/Download

Up-regulated or higher (246):
S100A8, NMI, PTX3, TYROBP, CEACAM7, ADH5, MCTS1, FABP5, ASS1, METTL5, ALG5, CHMP5, NLGN4X, NPM3, GOLT1B, CXCL8, KRT13, ITM2C, RPS5, RBP1, LYRM1, PLPBP, EIF5A, NELL2, DCTPP1,
S100A10, CDC42, ATF3, OPHN1, PPA1, DOK5, TMEM45A, AGA, RPP40, DAXX, ARPC5, CSPG5, JPT1, F2RL1, ZNF32, ARPP19, EVI2A, RSL24D1, NAT1, RAMP1, UBE2B, CD53, UPP1, SPC25, PLIN3,
BCAT1, MAFF, CYCS, ANXA1, MSR1, CRYZ, SELL, SAR1B, PUDP, PSAT1, BAALC, OLFML3, MRPL15, STEAP1, RGS4, SNCAIP, F3, NLRP2, NFE2L3, LEFTY1, ANXA6, SMAGP, LYPLA1, MREG, SELENOW,
HOPX, FSCN1, OIP5, TPM4, DUOX2, MSLN, CLDND1, PXMP2, MYL12A, SRPX2, PPP2R3C, NDFIP1, TMEM100, NDUFB6, HSPA8, AQP4, GPRC5A, SPRR3, TAF7, CASP7, ARHGDIB, CSTA, DMAC2L, HILPDA, RNASE1,
LSM5, GFAP, LYPD1, THAP1, SDC2, GYPC, NREP, DHRS9, CLIC1, ACYP2, ZCCHC10, TCEA1, SEL1L3, CASP10, BMP7, IL1RN, DCK, CNN2, CDCA4, TFPI, AQP9, CCL20, PLGRKT, CNOT4, COMMD8,
PLA2G2A, MMP10, NDP, TSPAN7, MRPL22, PSMD10, FCGBP, GALNT6, LY86, GLIPR1, CEMIP, SPINK5, EMP1, PI3, GTPBP8, EMP2, FXYD5, RPL36, FAR2, AP1S1, EFEMP1, LY96, SRGN, RNF170, ESR1,
CD99, MUC5B, DHRS3, GMFB, PSMA6, CGRRF1, CLINT1, RLN1, ALOX5AP, ICAM2, HINT1, AQP3, LIMS1, IL1RAP, POLE2, ACKR3, PRDX4, LAMP5, CNIH1, LPL, RBM3, SLN, PECR, CLIC5, EGR2,
KLK6, CTNNA2, TMX1, PIGP, ACSL5, RHOC, NDUFB5, ATG3, EFCAB11, SKP1, HBB, TXN, PSMA2, L1TD1, COXFA4, HTRA1, LMO2, RFK, TEX10, TMEM38B, ID3, HOXB7, TPRKB, GPA33, GMFG,
BATF3, BCL2A1, STK17A, BIRC5, COMMD10, RGS10, MDK, TAGLN2, TMEM33, LY6D, GGH, LSM1, NRN1, RCN2, PDPN, ANXA2, IGFBP2, PEX2, ITGB2, BHLHE41, PLAC8, MYBPC1, CSRP1, TMPRSS4, SLC35A5,
NUP37, KRT1, TMEM70, SUB1, CIAO3, CD69, CAV1, SLC25A46, ADGRG2, VAMP5, CFI, FABP7, ISLR, S100A9, PMP2, RGCC, NSG1, ERGIC2, GAP43, TCTN2, RNASET2

Down-regulated or lower (245):
ABCB6, ABCC10, ACADVL, ACSL1, ACSL3, ADCY1, AIFM1, AKAP9, AKR1B1, AKR1C1, AKR1C2, AKR1C3, AKT3, ALDH1A1, AMIGO2, AMPD2, AMT, ANKRD27, AP3D1, APOD, ARAP1, ARHGAP17, ARHGEF7, ARID4B, ASPH,
AUTS2, AZU1, BAZ2A, BRD2, BRD4, BTG1, CAPN3, CCL19, CCL8, CCNL2, CDH16, CDK5RAP3, CHD9, CHGA, CHKA, CLASP1, CLK2, CLUH, COL4A3, COL4A5, COL9A2, COPG1, CRISP3, CTBP2, CXCL9,
CYFIP2, CYP1B1, DDAH1, DGCR2, DGKD, DMXL2, DNAJB2, DNM1, DSP, DST, DVL1, E2F2, ECHDC2, EFHC1, EFHD1, EHD3, EHMT2, EIF4G3, ELF5, EPB41L3, EPCAM, EPS8L2, ERBB4, FAM193B, FAM50A,
FARP1, FASN, FBLN1, FMO1, FTH1, G6PD, GALNT14, GAPDH, GAREM1, GNA11, GOLGA4, GOLGA8A, GPX3, GSE1, GSN, GSTA1, GULP1, HIP1R, HOXC10, HSPA1A, IGF2R, IGFBP5, IGHMBP2, IKZF1, IRAK1,
IRF9, IRS2, KANK2, KCNK3, KHDC4, KIF2C, KIF5B, KLC1, KMT5B, KRT14, KRT18, KRT7, LDOC1, LGR4, LONP2, LRP5, LSS, LTBP3, LTF, LUC7L3, LUM, LYN, LYST, MAF, MAGEA12,
MAGEA3, MAGEA6, MAN2C1, MAP7, MBP, MECP2, MICAL1, MITF, MTCL1, MTMR1, MYLK, NACC2, NASP, NAV2, NBPF10, NDRG1, NDUFV1, NFASC, NINL, NISCH, NKTR, NOTCH2NLA, NPIPA1, NR4A2, NUMA1,
OSBPL10, P4HTM, PAN2, PAX5, PBX3, PCNA, PEG10, PERP, PFKM, PHACTR2, PILRB, PKD2, PLCB4, PLXNB1, PLXNB2, PNISR, PNKP, PNMA8A, PNN, PPFIA1, PRG2, PRKCZ, PRP4K, PRPF8, PXN,
RAB38, RALGPS1, RBM34, REC8, REEP1, RERE, REV3L, RPL10, RSRP1, RTL8A, RTL8C, RTN3, RUNX1T1, SAFB2, SCRIB, SEC14L1, SEMA3C, SETBP1, SETD5, SF3B2, SFRP1, SGCE, SIK3, SLC25A14, SLC35D1,
SLC3A1, SLIT2, SMARCA1, SMARCC2, SMTN, SNRNP200, SNRNP70, SNX1, SRC, SREBF1, SRRT, STAT1, STIP1, STK26, SYNE1, TARDBP, TGFBR2, TGFBR3, TGM2, TOP2B, TOX3, TPCN1, TRIM44, TRIO, TRPS1,
TUBB4B, TUG1, TULP4, TUT4, UPF3A, USP47, VEGFC, VTCN1, WDR19, ZBTB18, ZC3H11A, ZCCHC14, ZDHHC11, ZMYND8, ZNF331, ZNF638, ZNF692, ZNF91, ZSWIM8, ZZEF1
